# Simotinib_KATO III

Organism: Homo sapiens
Source: Harmonizome dataset Tahoe Therapeutics Tahoe 100M Perturbation Atlas
Set type: drug perturbation
Association: gene-drug perturbation associations by differential expression of gene following drug perturbation
Measurement: gene expression by RNA-seq

Simotinib perturbation in KATO III cell line (Tahoe Therapeutics)

Increased expression (100):
- CTNNB1 (catenin beta 1)
- HSP90B1 (heat shock protein 90 beta family member 1)
- PDIA3 (protein disulfide isomerase family A member 3)
- MBNL2 (muscleblind like splicing regulator 2)
- CEACAM5 (CEA cell adhesion molecule 5)
- GPRC5A (G protein-coupled receptor class C group 5 member A)
- HSP90AA1 (heat shock protein 90 alpha family class A member 1)
- ITGA6 (integrin subunit alpha 6)
- MYOF (myoferlin)
- SPTBN1 (spectrin beta, non-erythrocytic 1)
- FNDC3B (fibronectin type III domain containing 3B)
- TES (testin LIM domain protein)
- MAML2 (mastermind like transcriptional coactivator 2)
- ZNF292 (zinc finger protein 292)
- PGK1 (phosphoglycerate kinase 1)
- DSPP (dentin sialophosphoprotein)
- EIF1 (eukaryotic translation initiation factor 1)
- SLCO1B3 (solute carrier organic anion transporter family member 1B3)
- ADAM9 (ADAM metallopeptidase domain 9)
- SLC7A11 (solute carrier family 7 member 11)
- TXNRD1 (thioredoxin reductase 1)
- FLNB (filamin B)
- PTPN12 (protein tyrosine phosphatase non-receptor type 12)
- APLP2 (amyloid beta precursor like protein 2)
- UBE2H (ubiquitin conjugating enzyme E2 H)
- DSCAM (DS cell adhesion molecule)
- ANXA2 (annexin A2)
- PCBP2 (poly(rC) binding protein 2)
- HSPD1 (heat shock protein family D (Hsp60) member 1)
- PRELID2 (PRELI domain containing 2)
- AVL9 (AVL9 cell migration associated)
- ITGA2 (integrin subunit alpha 2)
- NEK7 (NIMA related kinase 7)
- TBL1XR1 (TBL1X/Y related 1)
- AKAP9 (A-kinase anchoring protein 9)
- CD2AP (CD2 associated protein)
- MACF1 (microtubule actin crosslinking factor 1)
- RALGAPA2 (Ral GTPase activating protein catalytic subunit alpha 2)
- MAL2 (mal, T cell differentiation protein 2)
- GAPDH (glyceraldehyde-3-phosphate dehydrogenase)
- FAM13A (family with sequence similarity 13 member A)
- B2M (beta-2-microglobulin)
- WWC1 (WW and C2 domain containing 1)
- PABPC1 (poly(A) binding protein cytoplasmic 1)
- STK24 (serine/threonine kinase 24)
- PDIA6 (protein disulfide isomerase family A member 6)
- ARHGEF12 (Rho guanine nucleotide exchange factor 12)
- ARHGAP26 (Rho GTPase activating protein 26)
- ATXN1 (ataxin 1)
- SNX9 (sorting nexin 9)
- EEPD1 (endonuclease/exonuclease/phosphatase family domain containing 1)
- CAPN8 (calpain 8)
- ESRP1 (epithelial splicing regulatory protein 1)
- GPX2 (glutathione peroxidase 2)
- IARS1 (isoleucyl-tRNA synthetase 1)
- FAM135A (family with sequence similarity 135 member A)
- YEATS2 (YEATS domain containing 2)
- KRT19 (keratin 19)
- IL1RAP (interleukin 1 receptor accessory protein)
- GOLGA4 (golgin A4)
- ECT2 (epithelial cell transforming 2)
- ARHGAP32 (Rho GTPase activating protein 32)
- ARHGAP42 (Rho GTPase activating protein 42)
- IFI27 (interferon alpha inducible protein 27)
- BIRC6 (baculoviral IAP repeat containing 6)
- GCLC (glutamate-cysteine ligase catalytic subunit)
- ANXA11 (annexin A11)
- CCNY (cyclin Y)
- TMF1 (TATA element modulatory factor 1)
- ARHGAP12 (Rho GTPase activating protein 12)
- ZC3H12B (zinc finger CCCH-type containing 12B)
- ARL6IP1 (ARL6 interacting reticulophagy regulator 1)
- PLS1 (plastin 1)
- FAT1 (FAT atypical cadherin 1)
- KDM6A (lysine demethylase 6A)
- PLSCR1 (phospholipid scramblase 1)
- CEMIP (cell migration inducing hyaluronidase 1)
- SERPINB1 (serpin family B member 1)
- TAX1BP1 (Tax1 binding protein 1)
- TMBIM6 (transmembrane BAX inhibitor motif containing 6)
- TNFRSF10B (TNF receptor superfamily member 10b)
- NF1 (neurofibromin 1)
- HELZ (helicase with zinc finger)
- LRRTM4 (leucine rich repeat transmembrane neuronal 4)
- LRRFIP1 (LRR binding FLII interacting protein 1)
- CTNND1 (catenin delta 1)
- EMP1 (epithelial membrane protein 1)
- ANLN (anillin, actin binding protein)
- ESYT2 (extended synaptotagmin 2)
- LRBA (LPS responsive beige-like anchor protein)
- NFE2L1 (NFE2 like bZIP transcription factor 1)
- NFIB (nuclear factor I B)
- CLTC (clathrin heavy chain)
- SNX13 (sorting nexin 13)
- RPN1 (ribophorin I)
- USP9X (ubiquitin specific peptidase 9 X-linked)
- GFPT1 (glutamine--fructose-6-phosphate transaminase 1)
- PHC3 (polyhomeotic homolog 3)
- ANO6 (anoctamin 6)
- KRT18 (keratin 18)

Decreased expression (100):
TPT1, FGFR2, TMSB10, PTMA, NPSR1, SCD, MCU, HMGCS1, ACTG1, LLGL2, TRPS1, HLA-B, RPS3, ACSS2, STAU1, FASN, ACACA, FDPS, INSIG1, LMNA, ZFP36L2, SOX4, RRBP1, AOPEP, HSD17B12,
RPL35A, AGR3, FMNL2, CALR, CXCL5, LOC102724023, ACLY, COPB2, FUS, SSH2, GNAS, COBL, INTS6, UBASH3B, CDK6, TM4SF1, RPS24, HLA-E, CCND1, CATSPERB, ARHGAP6, IER3, VCP, PPP1R1B, RPS27A,
KLF6, RPL17-C18orf32, SP100, RPL34, RASAL2, NPR2, WDR45B, MAML3, SPDYA, PLEC, RPS29, AHNAK2, RPL7A, IGF1R, HMGB1, KANK1, EPSTI1, RPL12, AXIN2, HM13, PPP6R3, LRP8, HNRNPH1, SLC39A14, ZC3HAV1,
HLA-C, SLC39A11, FGFBP1, PRRC2B, GTF2IRD1, RIGI, TSHZ2, YBX1, SLC6A8, GNAQ, RPL26, NOP58, MLLT6, ETS2, AP3B1, RUNX1, NSD2, APOL1, RNF168, RPS23, RPL36A, PRSS23, CUX1, ALDOC, RRM2
